CRCGN015_MCF10A.WT.HP_24H:C23
Homo sapiens, Harmonizome dataset Carcinogenome Chemical Perturbation Carcinogenicity Signatures

vorinostat 3.33 um perturbation at 24 h in MCF10A.WT.HP (Carcinogenome)

Set type: small molecule perturbation
Association: gene-small molecule perturbation associations by differential expression of gene following small molecule perturbation
Measurement: gene expression by L1000 assay

Increased expression (1000):
POLD4, GNAI2, S100A4, PRAF2, DNAJB2, CEMIP2, UBE2L6, TMEM50A, ST3GAL5, WFS1, PLA2G15, STXBP1, GRN, VAT1, HMOX1, P4HA2, DNAJB1, FGFR4, PTPN1, OXSR1, ADRB2, PRCP, ALDOC, FYN, PRKCD,
TXNRD1, PRSS23, NUCB2, SPAG4, ATP1B1, STUB1, GAA, DYNLT3, PSME1, CALCOCO1, ID2, CLDND1, COL21A1, METRN, PIK3C2B, ABHD6, IGF2R, SH3BP5, FOXO4, GLRX, DYRK3, ANO10, WDTC1, NIT1, MYLK,
SLC67A1, SERTAD3, UBTD1, CHIC2, GABARAPL2, IFI6, MAPK3, FAT1, SPG11, SERPINE1, MOSPD3, SMIM29, TUBB2B, CNRIP1, PLCB3, GNAI1, TRAK2, OCEL1, CCDC186, GMCL1, CREG1, MMAB, RAP1GAP, PIEZO2, CDKN1C,
RAB8B, KRT2, SFXN3, MAN2B1, DHRS1, LSR, TM7SF2, ASAP3, BBS1, FOXO3, DUSP14, ALDH3A2, BNIP3L, SKIC2, NME7, MACF1, NISCH, SLC19A3, GDI1, TMEM45A, DSTN, CBR1, GSTA3, PSENEN, TPPP3,
TIMP2, PPP2R5B, SEMA3B, IRS1, FHL2, SHARPIN, SEMA3C, INTS3, BMPR2, SSBP2, DOCK1, SLC2A6, RABAC1, RTN3, NEDD9, PIK3R3, SMPDL3A, JUN, CCDC6, WBP1L, RTL8C, RAB4B, EPB41L2, SULT1A2, JARID2,
SPSB3, CDK19, HECTD3, STX7, OTUB2, KIAA0040, GSTA1, GNB5, SYNGR3, NAV2, PGPEP1, HSPA1B, DNAJC4, ABCG1, NPC1, DECR1, CDIPT, ATG2A, WLS, ARHGEF3, FAM117A, ABHD4, MFGE8, SCPEP1, GM2A,
TMEM59, ARID5B, EFHC1, MUC13, ALDH2, PMM1, ANKZF1, GZMM, DNALI1, TGFBR2, FAM8A1, HCFC1R1, STAT1, TUBB4A, CAP1, NRCAM, CEPT1, PTTG1IP, ATOSB, CADM1, BPHL, SNAP23, GHR, MARK4, TRIM23,
SSR3, CARMIL1, PHF21A, TCIM, FGF9, SPANXB1, NBPF19, APPL2, TM4SF20, POC1B-GALNT4, FBXW11, SYT17, CD55, RNF103, STX5, RBBP5, TUFT1, PAPSS1, UBE2H, NDRG1, PINK1, SH3BGRL3, ETNK2, GOLGB1, CHMP5,
PALLD, GABARAPL1, VPS13B, KRT1, BLVRB, KIF5C, SPSB1, STX12, KDM5B, PITPNM1, LIG4, HIF1A, TTBK2, HMBOX1, PBXIP1, PHC1, NHERF1, FIG4, AAMDC, RNF167, CALCA, SETBP1, DOK7, FOSL2, LTA4H,
ABHD17B, MMP24OS, CDPF1, NECTIN2, HDAC5, SLC25A20, FAXDC2, ABLIM3, ACKR3, WDR33, RNFT1, YPEL5, SNX24, SFTPA2, TBPL1, NIPSNAP1, GCNT1, ALPG, FLVCR2, COX7A2L, TRIM16, SARAF, WIPI1, AKR1A1, F2RL1,
CDA, ATP7B, AMOTL2, ADAM15, CYB5R3, MARCHF3, OSBPL9, ABCA7, PFKFB3, SLC1A1, MBD5, DNAI4, TNFRSF1A, SLC7A7, TESK2, TMEM134, RASL11B, ENAH, NRIP1, ANXA9, BCORL1, ZER1, SGCE, TMSB15B, TCFL5,
ZNF281, EBLN2, RB1CC1, GULP1, WDR44, PHKB, DCBLD2, GRINA, SRP14, UBE2W, GABARAP, FAM114A1, MAPRE3, HEBP1, SH3GL3, CASP2, SERPINA5, ARHGAP29, BSDC1, BBOF1, TIPARP, KDM6B, SVEP1, RAP2A, GDPD5,
KIF3C, MEGF8, LRP10, ABCD3, POU2F1, ARL3, MAP1LC3B, EZR, CD101, EIF4G3, EXTL2, SEMA3G, BLVRA, CTSF, USP9X, NXPH4, AFF4, BACE2, PRRG1, FGG, RNF125, MINPP1, TUBG2, TANC2, MAP1LC3C,
BTN2A2, IZUMO4, AHCYL1, HEG1, SORT1, SH3BP4, CSRP1, MVP, RAB11FIP1, RHOC, ZNF277, FOSB, CNPY4, IL11RA, HIPK1, ATP6AP2, STAT2, CYP4F12, KIF3B, BTG1, RRAGA, MKLN1, CCL20, NBEAL2, EIF3L,
PALM2AKAP2, CTSA, ELOVL5, BRAF, CCS, SERPINB7, VPS8, HUNK, SEC22B, MSX2, INSIG2, SLC25A44, FOXJ3, FKBP1B, ATP1A4, MYH9, NBPF10, WDR26, CLSTN3, CYB5R5, RIOK3, TCEA2, ZKSCAN1, WDR47, NDRG3,
COPG1, HMG20B, TSGA10, PEG10, IFT140, STUM, SNX15, SEPHS2, MINDY1, IFT70A, WDR19, GPATCH2L, CCDC170, ENO2, CRHBP, PLCB1, OSBPL10, SDC3, CDK5, ASCC1, GALNS, ATP2B1, H1-0, ATP6V0A4, AGER,
MBNL2, EPN2, CTBS, ZCCHC24, GPR137B, TES, GPRIN2, TNFSF9, PRKCZ, TOP6BL, ZC4H2, LRIG2, CNKSR3, AGR2, NFIL3, PCYOX1L, OS9, CHMP1B, CIDEC, NOD2, MFSD1, P4HA1, TTC17, HPSE, NKAIN1,
IGFBP3, CTNNBIP1, REPS2, GFOD1, TMPRSS15, AOX1, SIN3B, SPINK2, CUX1, P3H1, TCTN1, CREB5, ZBP1, SLC35A3, DUSP4, UBXN1, IL1RAPL1, TNS3, RNF11, DBN1, IDS, DNM3, KIAA0513, RAB6B, GPC3,
TSHZ2, PRDX5, FUT8, DFFA, BCL9, PMP22, FAM131B, CDR2L, GCC2, PTK2B, CALCOCO2, SPANXA1, ACTN4, DRAP1, BCAS4, MMD, EHD1, SPATA6, PPP4C, PPFIA4, POLI, GRM3, DDR1, EIF4EBP2, APH1B,
ITFG1, TRIB1, MLLT11, TRIM62, MYH10, HABP4, STX1A, PARD6B, KLHL4, EXOC2, ZNF780A, PLAAT3, SEPTIN10, EHD2, SCYL2, SH3PXD2A, CAMLG, LORICRIN, RECK, LPCAT3, USP20, DKK3, SENP7, LOC102723713, ERBB2,
RLF, DNAI1, RPS6KC1, PIGV, SLC22A4, HAL, GALT, MLPH, APBB1, PRKAA2, ZNF365, CLDN18, MAGEH1, ROGDI, CLIC4, ELL3, CALU, LDHC, DLGAP4, IFT88, UTRN, LCMT1, HMGCL, NQO2, SCNN1A,
KPLCE, ADAM28, MED8, ACAD10, AGBL5, WDR5B, ISG15, SZT2, TP53BP1, ADGRG6, EFNB1, TAF13, MACO1, ITPKC, MGST3, DHX40, JUND, DZANK1, TSPAN13, NMT2, DNAH3, ZNF652, BBS9, GNS, RBKS,
PLSCR4, CFAP45, CLTC, GIPC1, CLIP4, BEST1, CXCR6, RCOR1, PDE6D, SH3GLB2, FOS, TMPRSS5, GPR39, PLPPR2, N4BP3, TTLL1, LAPTM4A, ERCC4, ZNF536, MAN1A1, ZNF286A, CCPG1, ARHGEF18, AVPI1, MAPKAPK2,
ZMAT5, IL37, YIPF1, ST8SIA4, AKTIP, EGLN3, SIPA1, KDELR1, STK16, ZNF224, KDR, CCDC71, GTF3C1, SLC9A1, VPS35, REC8, PHKG2, SNTA1, IDH1, SELENBP1, SHC1, EPAS1, ATP2B4, NELFE, CLBA1,
DGKD, EPB41L1, LSP1, GSDMB, THBD, AGTPBP1, ADRA2B, CHD4, OPTN, ALDH6A1, DNAJA2, ZBTB22, LAMP2, CYB5R1, TRPC1, OSBPL2, MYCBP2, TPST2, SCGB1A1, RAPGEF6, SYT12, FNBP1L, CHRNA9, TSNAXIP1, RAB31,
ZFYVE9, GSTA4, ELOB, CSRNP2, EIF4A2, BCL6, DCTN1, ITGAV, GSK3B, KITLG, TSC22D2, FGFR1, DENND5B, DENND2D, TM9SF2, CITED2, GRM6, RUSF1, CLMN, MGAT4A, CRADD, SRGAP2, SPATA2L, ACSF2, NECAB3,
FXYD7, CDK18, ZNHIT1, IFT54, NEK1, MSI1, SLC35A1, FAH, DNAL4, RASSF2, TMEM127, UBXN7, RUNX1, AGL, HADHA, GNA12, MARCKSL1, MED13L, WHRN, SEMA4F, ATP6V1A, CRIP2, PNRC1, DCTN2, PLA1A,
ADGRE5, CFAP44, LANCL1, INPP4B, PHF20L1, NECTIN3, R3HCC1L, LTBP4, BEAN1, TRIM37, CLPTM1, EEIG1, ZCWPW1, ZFP36, RRAGC, MPC2, IDUA, CCR6, CMTR1, DNAJC1, ATP7A, SLC9A5, WIPI2, LARP6, DUSP10,
G6PC2, LHPP, KDM5A, TBX21, SERPINB9, CANT1, GALNT10, C4BPA, TSPAN15, HEY2, PSMD2, RRAS, MARCHF2, MAMLD1, APOB, MIA3, GRHPR, EML3, DAAM1, VNN2, SALL2, APOA4, VILL, ATXN2, PDLIM1,
MFF, MYO5A, EPS15, HSF2BP, IFT81, ITGA1, STAB2, TBC1D19, ARL8B, H2AC6, STAU2, COG5, GOLGA7, AMPD2, ARAP1, WWC3, DNAJC3, RBBP9, HSPB1, RIMS3, AKT2, HCN2, TMUB2, NR1I3, IGBP1,
RAD17, FBXO42, SULT1C4, KIAA0930, PLCG1, CCNJL, RASSF4, EGR3, PAMR1, OR7C2, THTPA, SNCG, IGF2BP2, CLEC16A, DGKA, BCL10, ST3GAL1, IFT52, UGGT2, CES1, OTOR, ACAA1, GRK5, ZMIZ1, FLNB,
PSEN2, ZNF768, CDADC1, NDST1, SPATA7, COPA, CATSPER2, TNFRSF21, ABCC2, ORMDL2, ATF3, ACADSB, VPS9D1, CHST12, LY6G6C, POFUT2, TWF2, PZP, CSF1R, ARHGEF40, TRDMT1, KANK3, PSEN1, TOX3, BNIP3,
HBP1, EPHX1, TNK2, SEPTIN6, SYTL2, CASP9, ZNF516, PI4K2A, TGFB2, HECTD4, RAB17, LEPROTL1, TMEM135, TMEM53, QARS1, HSPB8, IL33, CAPZB, CCNH, RASGRP2, LGMN, JCAD, IL1R1, ZNF260, NR3C1,
TRIM2, FCHO1, ERCC1, AGPAT4, PRSS8, EPPK1, RHOB, RAI2, MFAP2, KIFAP3, RPS6KA2, TFF2, MNT, FAM222B, KCND1, LTB, PTPRF, ERI3, TEP1, ZDHHC3, DXO, NUMA1, SEMA3A, VAMP1, CYFIP2,
CHSY1, FMNL3, GNA13, TTLL7, SMG7, CARHSP1, TRIM52, SLC16A2, PDCD4, IFNAR1, PLD3, RETREG2, PIK3C3, BABAM2, DYNC2I1, SNX27, OSER1, SOX3, TMEM132A, NGFR, POLG2, EFCAB14, STRN3, EDIL3, VPS37B,
DNAAF11, EMP2, CLSTN2, TFE3, CDK2AP2, DBT, ABTB2, RND1, CYP26B1, YPEL1, FAM131A, EIF2D, AOPEP, BBLN, AMFR, ETFDH, ACO1, MXI1, FAM107A, STN1, PLAAT4, RPS6KB2, GSTK1, CA6, FGF18,
TMEM164, CD3E, BACH2, SCRN3, CBX4, TMEM184B, INO80B, STIM1, MAF, NDRG4, KIRREL1, ETFB, SDK2, ANKS1A, SMPD3, VNN1, SMAD3, WIF1, GADD45G, IFNGR1, AFF3, CRBN, PEDS1, ATP1B3, CNN3,
NFATC3, INPP5B, TSPAN31, CTIF, SLC6A16, PRDX1, XYLT1, MICU1, QKI, HOMER2, PNPLA3, HIVEP3, AKAP4, ARL17B, RAB11FIP5, CPT2, TXK, NDNF, WDR45B, SLC50A1, TBX3, KLF12, EFNA1, KYAT1, KLK1,
SYNDIG1, MICAL1, PRSS3, DNM1, PTPN4, PDE1C, MAP1B, PIAS3, TK2, RALA, STX8, EDNRB, MRNIP, SUPT3H, ASAH1, PTPRG, COG4, KLHL24, ADGRL1, ZMYND10, TKTL1, MSH5, NAA11, RFX5, BBS10,
RING1, TTC13, DLX4, CCSER2, MEX3D, NFE2, ATP2C1, CUTA, EML2, ARMCX5-GPRASP2, HHIPL2, CHST15, ATG12, CREB3L2, ATP6V1F, FBXO2, PIGT, GSTM3, SLC5A1, ICAM4, PLEKHB1, EFNB2, CYP2B6, CDKN2B, ULK1

Decreased expression (1000):
PCNA, DCK, PLK1, UBE2C, CDC45, CCNB2, PCBD1, ADI1, KIF20A, CCNA2, MAD2L1, KIF4A, KIF14, MSRA, AURKA, POLE2, ATF5, CDC20, C1QBP, ASPM, NUP85, TUBB6, HMMR, TTK, CDK1,
CDCA8, BIRC5, HJURP, SUV39H1, KEAP1, NCAPH, FOXM1, CCNB1, SPAG7, CENPA, DERA, TOP2A, PBK, CD320, DLGAP5, EXO1, MCM3, SPC25, PARP2, MCM5, NDC80, ERCC6L, PUF60, TRIP13, PRC1,
FEN1, FANCI, KIF15, TROAP, MELK, ISOC1, DNM1L, CKS1B, TK1, NCAPG2, MCM10, CHEK1, MRPS2, FABP5, HSPA8, MYBL2, KIF11, TPX2, RACGAP1, CEP55, MCRS1, CDK4, MRPS7, RAD51AP1, NUSAP1,
CDCA3, ZWINT, STMN1, GDF15, KIF23, MAPK13, CENPE, BRCA1, TACC3, DONSON, NUP54, POLA2, SHCBP1, MCM7, YKT6, RPIA, RRM2, ASCC3, BORA, GINS2, CDT1, SKA1, PSMB8, CENPN, SLC35F2,
GINS3, AURKB, MKI67, NEK2, DBF4, PSRC1, DNAJC9, KIF18A, CDC6, NEIL3, FBXO5, RFC2, PIMREG, OIP5, AUNIP, TIPIN, DEPDC1, CYREN, RPN1, MRPL58, ECT2, HMGB1, VBP1, FXN, NOP16,
EXOSC8, CCDC59, SLC5A6, BCL7B, CHAF1B, EXOSC9, NAT10, HNRNPM, LBR, H2AZ1, EZH2, AHSA1, ACOD1, LMNB1, TCERG1, CBR3, TMPO, ENOPH1, GTSE1, HMGB2, CENPU, POLK, KIF18B, BRIX1, VRK1,
HSPD1, CDKN3, ASF1B, PARPBP, DDX54, MAK16, CCNF, DTL, HMGN2, HERC6, SPAG5, YEATS4, KANSL2, SPDL1, PLP2, NUDT15, SMC4, TRMT5, GLOD4, GAR1, YARS2, NSD2, CLN6, DTYMK, DKC1,
GINS1, TMEM109, RFC3, LANCL2, NCAPG, DNTTIP2, GALP, SNRPA1, MRPL19, RAN, COQ3, AIMP1, MYO19, MRPL12, FASN, PLK4, EIF5, BLM, RCC1L, LSM5, CDC25A, DPH2, ARHGAP11A, CENPM, TSEN2,
POLD1, TIMELESS, TMEM267, DDB2, CHAF1A, RYR1, TDP1, C2CD5, NOL11, PPIE, ORC6, SMNDC1, DNMT1, POLE, CCT7, CHEK2, NMI, TCOF1, FIRRM, RGS2, THUMPD2, AKAP8, MIS18A, HSPE1, H2AX,
WDHD1, CDC25C, ACOT2, MCM6, SYNE2, MRPL15, PAXIP1, IMP4, DNAJC2, UBR7, AIMP2, PDSS1, GEMIN4, SESN1, AEN, LRIG1, MRTO4, HOXA10, CYCS, PLEKHJ1, STIL, ST20-MTHFS, FAM174C, DCTD, ABT1,
DEK, NUDT1, HAUS7, PSMG1, PUS1, CDC25B, CCDC91, DDX11, SMPD4, GALE, WDR12, ABCE1, PCLAF, CENPI, UBE2S, HAT1, HMGCS1, RFC4, ITGAE, PAK1IP1, NDUFB2, MRPL46, SELENOT, DSCC1, TUBA1B,
ATAD2, UCHL5, CNDP2, SRSF2, NSMAF, PUM3, TEAD4, PCCB, LAGE3, SRMS, VDAC1, DNA2, TUBGCP4, TARBP2, RFC5, NDC1, HNRNPA2B1, SRSF3, SNRPF, CKAP2, PUS7L, NLE1, ERAL1, DSN1, NUP155,
ELAC2, NUP107, IFRD2, YJU2, GTPBP6, SNRPE, JADE2, RAD51, DAZAP1, NUP37, USP39, WDR18, NCAPD3, HNRNPAB, NDUFAF4, NDUFS3, NPM3, DUT, LSM6, PSMB10, PTTG1, POMK, STAP2, NOL8, SMAGP,
RPP25, SNRPA, MRPL35, GPN1, ERAP2, STAG2, ENTPD6, PSMC6, PGM1, PMF1-BGLAP, DCPS, UBXN8, RRM1, CASC3, EMC6, NAE1, PARVB, MED28, HOXA5, EXOSC4, CCT8, BDH1, PAIP1, PRMT5, TIMCC,
PFAS, ANAPC1, ANP32B, WDR43, BUB1, TFDP1, NFKB1, CDCA4, USP1, ANP32E, TRIM28, PTGES3, AGMAT, CKS2, RIOK2, CENPC, TRAP1, ARFGAP2, CCT4, IARS1, KIFC1, PRPF4, SNX5, SDAD1, DDX28,
POLE3, FOSL1, PLOD3, PPP1R8, RABEPK, ZNF551, TP53, NOLC1, MCM4, WDR74, DHFR, UMPS, TMED1, PPIH, HNRNPD, IPO4, POLR3K, CENPF, FKBP11, GADD45GIP1, MRPL3, DDX39A, NUP42, CSE1L, INTS14,
COQ2, ARMCX5, PRPF8, METTL1, TUBA1C, KAT5, MSH2, PSMB6, SMYD5, VRK2, TMEM11, MRPL11, MRPL39, RBMX, XPO1, PSMC1, U2SURP, THG1L, POLR1G, SMN2, HOXA10-HOXA9, PPRC1, PALB2, HSP90AA1, SEH1L,
SNUPN, EBNA1BP2, MRPS16, TIMM13, TIMM44, TYMS, BCS1L, SPRR3, DEAF1, CTCF, DDX56, MRPS17, MTHFD1, RXYLT1, PSMC3IP, TIMM23, PSMD8, MTPAP, SIGMAR1, SNRPG, MEPCE, TIMM10, HSPA14, NFKBIB, PTS,
NIPSNAP2, PDCL3, DUS1L, POLR2D, GRPEL1, NEMP1, BAZ1A, TFB2M, SOAT2, PSMA3, IRAK1, EIPR1, ADGRA3, EIF4E, DCLRE1A, APOBEC3A_B, LSM3, THOP1, PA2G4, LRIG3, CENPS-CORT, LDHB, SUPT16H, ARAF, GART,
RCC1, ASXL2, HSP90AB1, NOP14, BATF3, RAB33B, ACTL6A, ALG5, ELP5, LSM7, SAE1, E2F8, SYNCRIP, PCBP1, POLA1, E2F1, PSMD5, CMAS, EPCAM, ZC3H4, GEMIN2, SRSF7, MTIF2, KLHL36, ATIC,
HEATR1, PYCR3, LARP7, COMMD4, GGCT, TRAIP, NIP7, VCP, BANF1, MPHOSPH6, FASTKD3, CASQ1, TXNDC9, ASPSCR1, PAICS, TNFRSF4, PTBP1, MED27, EEF1E1, SLBP, SINHCAF, TXNDC5, SNRPD3, RBX1, RBL1,
PCNT, TTC27, MAGOHB, PMPCA, CDC123, ANAPC10, DHX30, RPA3, CUL5, DPP3, UPF3B, EIF4H, ING3, TAF5, SMYD2, PSMC3, TBCE, MED21, MMADHC, MAP1S, ZWILCH, QTRT2, HOXA7, COPS3, SLC39A1,
HRAS, YWHAH, DDX10, CAND1, ARHGAP15, FANCC, METTL4, PRMT1, NUP205, HOXB7, AHCTF1, TP53RK, LAMP5, RPL3L, DROSHA, CIRBP, CTPS1, MTCH2, DDRGK1, TSR1, MRM3, RPP38, ZNF282, FANCG, ATRIP,
NIT2, SPOUT1, CCT5, BMAL2, SMC5, MRPS35, NXT1, SEPHS1, POP7, CDK5RAP2, RRP9, CBX5, PSMD11, DNAJC5, RIOX1, POLR1A, WBP11, MCM9, SREK1, F8A2, MRPL9, CNOT9, MAPKAP1, PARP1, MTX2,
PSME3, CACYBP, WSB2, CRTC3, CETN3, NCLN, COIL, SF3A3, INTS12, RAB11FIP2, NOP2, TNIP2, MTREX, LETM1, LTF, CLPB, RABGGTA, RBM14-RBM4, UCK2, ARIH2, GOLT1B, RBM6, DDX23, ENOSF1, MORC3,
DDX47, WDR83OS, BID, ICAM3, RPAP3, COX10, PTCD3, NCAPD2, TACO1, ECHDC1, NME1, SRPRB, TMEM176A, CD58, AVEN, NOC4L, ILF2, NDUFS6, CCNC, STAT6, GCN1, UXT, ZFP30, ZMYND11, HNRNPDL,
ZCCHC10, ARMC6, GCFC2, PSMD14, CUTC, ENOX2, ANXA7, SLC39A4, SETD1B, TPK1, AGPAT5, PDS5A, CEP192, CSTF2, GYG1, ZBED1, TEX30, SNRPB, CCNO, TRAF1, MRM2, GMPPB, SRSF4, MIS12, PTPN3,
RRP1B, PTER, ZNF207, RRP7A, ADH5, BYSL, TWF1, PHF2, MRPL17, DPAGT1, NUP160, LSM2, SMARCD2, EMC8, TUBA1A, SUMF2, OPA3, CCT2, PHB1, TUBGCP3, MRPL23, HIRIP3, MRGBP, CLUH, SUB1,
POLR3E, PGAM2, HNRNPA3, TTC31, TOE1, SDF2L1, NGRN, SF3B3, WTAP, AFG3L2, INTS7, BOP1, SETMAR, ZNF813, SLIRP, MYH7, ESPL1, MPHOSPH9, KPNA2, SLC2A4RG, TNNT3, TEX10, MRPS34, KNTC1, MYH2,
REPIN1, PRMT3, EMG1, RNPS1, PDF, CCL13, PRKRA, PDIA6, DTD1, ZFPM1, RNASE7, AIFM1, RBM10, IPO7, HROB, RECQL, EOGT, REXO4, PDCD5, PUS7, RAD54B, NDUFAB1, FANCA, MAPK12, RPP30,
VDAC3, FAIM, MTRR, MPHOSPH10, RSRC2, UTP3, YRDC, SARS2, SRRD, TRAF3, AP5S1, MRPL4, CCT6A, SPARCL1, ANKRD17, ARHGDIB, RPL36AL, HACD3, GALNT14, CDC7, MLST8, MCMBP, TM9SF3, ADSL, KIF20B,
MAPKAPK5, AARSD1, MAPK1IP1L, ENG, TIMM9, FASTKD1, BNIP1, SLC25A10, NAA16, PSMA4, SERPINH1, CKAP5, SMARCB1, SPRY2, CCDC86, CTSL, UBAC1, SLC1A3, TRA2B, FBXO7, USP13, MYDGF, PYDC1, NNT, TFCP2,
CBLL1, SACM1L, NIBAN1, SLC3A2, CENPQ, CLPP, MCUR1, BCLAF1, GEMIN6, KCNN1, FAM111A, GRSF1, HNRNPH3, RRS1, HMGB3, MYL11, AK6, NUP93, HSPBP1, TRMO, ANKRD49, HMGN1, CCNE2, TRMT2A, KCNMB1,
MRM1, NME4, PHF11, MYBBP1A, HMBS, COL16A1, CNBP, BRCC3, CBX3, KIF22, RMI1, ARHGAP19, TAF1A, RNASEH2A, TFAM, ITGB1BP2, MOK, GMPS, NEK3, SSRP1, SF3A2, GTPBP8, NOL12, ZNF107, FIS1,
MSANTD2, ATP5MC1, DHRS7B, ALG9, UNG, RCN1, RAB27A, STOML2, ATAD5, HGH1, CENPX, TMEM33, FGFBP1, BUD23, SNRPC, TSSC4, SYK, NIF3L1, PPIF, NUBP2, PMS1, UTP18, MPDU1, STAT5B, BMS1,
SPPL2A, PRDX4, BARD1, ADRM1, DNAJB14, SORBS3, ZNF83, MANEA, LYPLA1, THOC1, KCMF1, AHCY, CDK2AP1, CLDN11, SDHB, FN3KRP, CAAP1, PPA2, INTS15, URGCP, TRIP6, CDC23, IRX4, PSMA2, MYL3,
LYRM1, CSRP3, LAMTOR3, CYB561D2, MAT2B, NUP62, PRPF3, ISOC2, MAGEA10, DNAAF5, HAUS4, ARPC5L, MAPKAPK3, BAG2, PSMA1, PYGM, NLRP4, SNRPB2, MACROH2A2, MAP3K5, ERI2, GLMN, ADCY8, RAD54L, SPHK1,
TMX1, LIPT1, PROSER1, HAUS6, ZFP64, APPL1, TRAPPC2L, GLB1L2, PDIA5, TOR3A, MRPL37, RRP15, FBXO17, COA7, TRDN, APEX2, MED17, PRRX2, EIF1AY, TMX2, PRDM13, EIF2S2, COMT, PAGR1, REEP4,
PRPF19, MTHFD2, UTP25, SENP6, ATP5F1B, TPSG1, CNPY2, MYF6, DDX18, LSM4, NOL9, MAEA, GPHN, CHODL, RBM39, ANAPC15, NOP56, RPL35, HSPB7, PYROXD1, RBM28, CISD1, CEP15, PSMC2, ZPR1,
FES, CCNG1, UGP2, SH3TC1, LOC128125814, SLC35B1, RCHY1, OSGEP, RBM34, SERPINF1, GUF1, ENTPD1, MATR3, ADISSP, TTI1, MYH6, CA3, WDR46, POGK, DPM2, OAZ1, SDHAF3, ANKRD2, CNOT7, DUSP3
